GSE255432 4 V 3 IMEGLIMIN MOUSE
Mus musculus, Enrichr library RummaGEO DrugPerturbations 2025

Study: GSE255432
Set type: genes differentially expressed after treatment with a drug or compound
Resource: https://rummageo.com/

Up-regulated or higher (691):
Nr5a2, Aadat, Nudt12, Mpzl3, Habp2, Immp2l, Slc40a1, Gpt2, Srbd1, Slc31a1, Chn2, Pter, Zdhhc6, Lpin2, Pgpep1, Crebl2, Ca5a, Creb3l3, Pla2g12b, Scly, Ptprd, Lin7a, Pon1, Tst, Lman1,
Pex6, Inmt, Ep400, Atg5, Rab17, Scnn1a, Fah, Gdf2, B4galnt1, Tmc4, Crot, Anxa13, Ndufa6, Coasy, Slc25a13, Dnajc22, Sh3bgrl2, Slc35f5, Clu, Pycr3, Ppara, Xpot, Hectd1, Tomm70a, Pgm3,
Harbi1, Lsr, Slc39a9, Bri3bp, Gbe1, H1f0, Slc1a2, Apcs, Tmem125, Ak3, Glyctk, Lrrc3, Tert, Ddt, Nqo2, Zcchc2, Rnase4, Cfi, Pex26, Plscr2, Prodh2, Sec24a, Cyb5a, Reep6, Wfdc2,
Itih1, Lurap1l, Hook1, Slc26a4, A1cf, Ncald, Ca8, Abcg5, Patj, Slc12a7, L2hgdh, Dtnb, Tgfa, Slc16a7, Hsd17b10, Tom1l1, Pemt, Als2, Atp5mc1, Agxt2, Tprkb, Camk2n1, Cdhr5, N4bp2l1, Lamp2,
Mvb12a, Ei24, Hs6st1, Cblc, Adk, Cutc, Abcc2, Fggy, Gsap, ADH1C, Gpx1, Josd1, Srr, Khk, Myo1b, Trim2, Ppa2, Ptgr3, Apoc4, Atg9a, Agt, Phyh, Top1mt, Txn2, Ubr3,
Gcgr, Stard4, Slc30a10, Oit3, Rbm4, Serpina6, Epb41l5, Ptprf, Tkfc, Rcl1, Epha1, Rcan2, Reps2, Mgam, Cideb, Man1a, Hmgcs2, Ripply1, Ggact, Shpk, Mtarc2, Selenoo, Smlr1, Prkaa2, Fabp2,
Pm20d1, Gcat, Cbs, Atp8b1, Myo5b, Mia2, Ppp2r5e, Abhd17c, Tmprss6, Dbt, Cpt1a, Adh5, Cmbl, P4hb, Iyd, Chd3, Cpox, Bphl, Ppm1b, Amacr, Cldn12, Pals2, Echdc2, Igsf5, Vnn1,
Brap, Atp11c, Sugct, Nox4, Ganab, Glud1, Angptl3, Galm, Zmpste24, Slc17a5, C8g, Serpind1, Hoga1, Sltm, Vwa8, Ugt3a1, Mfn1, Sftpd, Slc20a2, Mthfd1, Qprt, Map2k2, Tor1aip2, Rnf103, Pank1,
Hsd17b8, St3gal3, Eif4ebp2, Kcnn2, Prodh, Zdhhc12, Tex2, Scrn3, F10, Mtnr1a, Aldh5a1, Ak4, Dhrs1, Fn1, Kdf1, Erbb3, Lmbrd2, Bhmt2, Acsm5, Impa1, Slc10a5, Naaladl2, Psma1, Tmbim6, Sdr42e1,
Pgrmc1, Sirt3, Lactb, Nrn1, Iqgap2, Hpd, Dspp, Dcaf11, Acy3, Slc5a1, Cpn1, Ilrun, Tram1, Chuk, Scp2, Hdhd5, Eif4b, Strbp, Acat1, Pcbd1, Grhpr, Adtrp, Mcfd2, Grsf1, Marchf6,
Tmem106b, Acaa2, Nherf1, Fndc4, Gstk1, Ggcx, Alg11, Tfr2, Wwc1, Cldn2, Azgp1, Lhx2, Inhbe, Slc17a4, Tmem150a, Nags, Rilp, Glo1, Xkr9, Msra, Akap1, Ido2, Pafah2, Abhd3, Smcr8,
Mgst1, Pex5l, Osbpl1a, Wdtc1, Cul4a, Gucd1, Lrit2, Lactb2, Acsf2, Gck, Cdh18, Sh3d19, Pctp, Mttp, Prkcz, Ndrg2, Rab43, Sec14l2, Asgr2, Ttc6, Cebpe, Tmt1b, Acad8, Rxra, Cnot1,
Dus1l, Hgfac, Habp4, Kcnab2, Cnot6l, Retreg2, Akr7a5, Ldhd, P2ry4, Nlrp6, Spryd4, Ahcy, Plekha8, Erg28, Hc, Sema4g, Acad11, Afmid, Stard7, Tmem102, Ccdc107, Slc35d2, Trh, Fndc3a, Pard3,
Macroh2a1, Eci2, Naprt, Gnpnat1, Slc29a1, Sardh, Serpina7, Fmo5, Fads6, Abhd18, Pxmp2, Ctdsp1, Sfxn2, Creg1, Rnf123, Cd207, Slc67a1, Decr2, Sall1, Rnf169, Tmem183a, Tmem184a, Adcy9, Rmnd5a, Apom,
Zfp706, Slc17a1, Cyp1a1, Baiap2l1, Gfm2, Mindy1, Insr, Nadk2, Hopx, F7, Atp1b1, Aldh7a1, Prdx1, Mims2, Mrpl15, Serpinc1, Mlycd, Tesk2, Tmem243, Hmgcl, Slco2b1, Hook2, F13b, Dsg2, Rad54l2,
Mims1, Hykk, Cdo1, Gss, Sult1b1, Rorc, Dnase2b, Klf15, Sar1b, Pecr, Fech, Txndc5, Slc25a34, Acbd5, Rnf128, Fam20a, Suclg2, Klc4, Psmd11, Pdcd4, Dpys, Acsm3, Slc33a1, Tpk1, Aftph,
Acad10, Cfb, Ethe1, Alb, Acy1, Babam1, Mapre3, Gclc, Ttc38, Fkbp8, Tlcd2, Etfdh, Ifrd2, Proz, Slc19a2, Abcd3, Cib1, Dmac2, Faah, Ikbkb, Tpmt, Csrp3, Cryz, Rcbtb1, Gpld1,
Plppr5, Fermt1, Plxnb1, Acot12, Cp, Sec16b, Dhcr24, Mipep, Soat2, Ugp2, Lrpprc, Adi1, Pdia5, Sppl2a, Kmo, Amfr, Mettl26, Cdk18, Pnpo, Tmem205, Masp1, Ap3m1, Mtfr1, Lgals8, Aldh4a1,
Maob, Cd82, Epb41l4b, Nnt, Acaa1a, Klkb1, Slc35a3, Serpina12, Perp, Ttc36, Dcxr, Asb13, Aadac, Mavs, Ndfip1, Got2, Ppif, Otulin, Vkorc1, C2cd2, Vtn, Kdm1b, Amt, Gphn, Cdh15,
Hnf1b, Hsd17b11, Farp2, Zkscan7, Plekha6, Gprc5c, Mif, Plxnb2, Lypla1, Lap3, Lcat, Bmp10, Dnmbp, Abcc3, Josd2, Hsbp1l1, Ncoa2, Golt1a, Slc22a23, Tfam, Lipg, Hyal1, Sepsecs, ZNF707, Lgals9,
Hjv, Sowahb, Urad, Aars1, Hspa9, Fam107b, Fxyd1, Haao, Rbp4, Esd, Xpo7, Aldh16a1, C1rl, N4bp2, Tlcd4, Cacul1, Marf1, Themis, Cmtm8, Furin, Sdc2, Slc6a9, Abcb7, Dnaja3, Aldh2,
Rdx, Tango2, Krt18, Mrps35, Clcc1, Atp1a1, Prdx4, Slc23a2, Cacfd1, Igsf11, Shmt1, Oaf, Rida, Clcn2, Fgd6, Slc27a5, Mia3, Kyat3, Gatb, Aifm1, Tacr1, Tmem220, Slc35d1, Zbtb44, Upb1,
Pipox, Adra1b, Nit1, Gid8, Erap1, Cmas, Ebag9, Cadps2, Aldh9a1, Marchf8, Msrb1, Irf6, Srpra, Arfgef1, Rnf186, Retsat, Ubr2, Apof, Ang, Sec11a, Cct8, Apoe, Sod1, Evi5, Pdk2,
Col18a1, Nbr1, Sec63, Slc37a4, Ddi2, Gclm, Dpyd, Ttpa, Wrnip1, Gfm1, Snap47, Slc4a4, Itih2, Dhfr, Pa2g4, Asl, Nr2f6, Apoc1, Rufy3, Hsd17b2, Slc25a47, Lama1, Vamp8, Naa80, Pcyt2,
Ahr, Twnk, Tgds, Hnf1a, Slc16a2, Atf6, Inhbc, Gimd1, Gcdh, Stard10, Pex11a, Hacd3, St6gal1, Cxxc5, Rdh10, Ftcd, Tspan31, Ccs, Erlin1, Noxa1, Slc22a7, Ddah1, Echdc3, Hsd3b7, Gapdh,
Pdk1, Impg2, Prlr, Ebpl, Suox, Sephs2, Zfp750, Srd5a1, Tars1, Gch1, Nipsnap1, Pygl, Stard5, Neu2, Ebp, Hpn, Xylb, Mpzl2, Nr1i2, Ppp6r1, Klf12, Fads1, Sord, Agl, Nit2,
Shmt2, Hint1, Cpn2, Enpp1, Plpbp, Myrf, Abcb6, Il1rap, Aspscr1, Nr0b2, Zdhhc9, Os9, Ankrd33b, Fitm1, Enpp3, Vps37a, Ppm1k, Rabl3, Tmem19, Siae, Derl2, Hagh, Tm7sf3, Adh4, Abhd14b,
Eva1a, Asic5, Tle5, Hdac11, Nectin3, Fam47e, Cyp27a1, Mip, Pex7, Clcn3, Aldh8a1, Fam25a, Gamt, Fpgs, Selenop, Pnpla7

Down-regulated or lower (1074):
Cavin4, Pdlim7, Vkorc1l1, Kctd17, Slc12a4, Slc7a10, Adprh, Chd4, Ephb2, Selenom, Castor1, Itgb4, Cimap1c, Glt8d1, P3h1, Plscr4, Hrc, Ezr, Sh3bp5l, Slc3a2, Wls, Synpo2, Pak2, Sgcb, Parva,
Iqgap1, Rab8b, Negr1, Sar1a, Irak2, Tmem65, Arhgef28, Ophn1, Ywhab, Ano10, Actn1, Rhoc, Radil, Pxdn, Camk2d, C1qtnf12, Timm17a, Sptan1, Cav1, Ank2, Rac1, Prmt5, Epb41l2, Racgap1, Tlr3,
Ccser2, Gnb5, Ggt5, Jam3, Pdzd2, Ptpn11, Pitpnm1, Smim36, Clstn1, Papss1, Map4, Hoxb8, Cdc42ep2, Slc9d1, Ankrd44, Arl4a, Far1, Cystm1, Slc22a4, Sh3kbp1, Gramd1b, Vegfb, Slc50a1, Dolk, Lmbr1,
Pcbp3, Map3k7cl, Palm, Ccdc88a, Cd109, Dram1, Ctnna3, Ca12, Spire1, Ormdl3, Ostf1, Slc1a5, Megf8, S100a11, Rgl2, Commd10, Tmem50b, Mospd1, Adissp, Dtna, Zfp703, Xylt1, Gnb4, Jak3, Galnt1,
Tnfaip8, Loxl1, Lpcat1, Akirin1, Fkbp1a, Tomm20, Lynx1, H3c13, Dusp26, Cd300lg, St8sia6, Tnfsf10, Hfe, Bzw2, Mpp7, Eda, Cthrc1, Plp2, Robo4, Ywhaq, Limk2, Atp6v0a1, Klf14, Cap1, Pigs,
Sfr1, Rabl6, Fabp12, Gnai1, Cyrib, Gys1, Tdrd7, Calu, Bcl2l2, Rgma, Hoxd4, Ocrl, Fgf10, Ahnak, Cul9, Zdhhc2, Bcl11b, Specc1l, Phrf1, Col16a1, Mgat4b, Tmem182, Naaa, Ca4, Vsir,
Abca7, Vps4a, Selenow, Nol6, Fez2, Ctnnal1, Carhsp1, Me2, Msrb3, Wipf1, Nbea, Atmin, Meox1, Rgcc, Prss36, Wwc2, Wdr47, Timp3, Sema3c, Akap12, Tgfbr3, Plxnd1, Dgat1, Trpv2, Tspyl2,
Cbfa2t3, Xxylt1, Tspan17, Rgmb, Tcaf1, Rrp12, Ube2w, Marveld1, Rap1gds1, Sgce, Olfm1, Hrct1, Arpc4, Col5a1, Rb1, Mmd, Zbtb4, Cds1, Sorbs1, Phactr1, Necap2, Rtl9, Ccnd3, Cryab, Septin11,
Zfp385a, Tgfbr2, Inpp5a, Htra1, Large1, Nkain1, Capza2, Nipsnap2, Eid1, Plekhg5, Smim1, Mfsd8, Timp4, Ppm1m, Adcy10, Hsd11b2, Tmsb4x, Prrg1, Pfkp, Snrpn, Adamts2, Flna, Slc38a10, Rab35, Cpeb1,
Slc2a4, Hspa14, Rab31, Mical1, Rcn2, Esyt1, Cttn, Pycr2, Arhgap31, Srgap1, Eloa, Stx7, Mall, Gab2, Slc48a1, Sec24b, Trim35, Cyria, Srgn, Hspb6, Arhgdia, Cfap99, Hspa12b, Afap1, Itpkb,
Mtcl2, Evi5l, Laptm4b, Pgd, Rasl12, Fndc3b, Nacc2, Ptpa, Nxn, Arhgef10, Actn4, Lamb1, St3gal2, Itih5, Reep5, Hoxb9, Tmem156, Slc22a2, Acvr1c, Ctps1, Itpripl2, Sptbn1, Nucb2, Itm2c, Arrb1,
Fmr1, Gnb1, Dst, Zc2hc1a, Myl1, Mtpap, Rab12, Csnk1e, Mpp1, Epn2, Cers4, Gpihbp1, Scn5a, Wwtr1, Cacna1h, Ltc4s, Itgb1bp1, Sun1, Retn, Tlnrd1, Prima1, Slc13a4, Vamp3, Slc22a17, B3glct,
Kcnj14, Atg12, Hydin, Tctn3, Cntln, Lgals3bp, Folh1, Rab40b, Dennd5a, Ppic, Hoxb5, Rab34, Gypc, Srp14, Tmem109, Rsu1, Tank, Tbc1d20, Myl12b, Eid2, Mvp, Stx12, Dgkd, Mast2, Duoxa1,
Ccdc85a, Mllt3, Aktip, Tubb4a, Hacd2, Fbln5, Col15a1, Acyp2, Myo1c, Cavin1, L1cam, Btbd10, Rhbdf1, Shisa5, Col5a3, Lgals1, Cacna2d1, Homer3, Ginm1, Anxa1, Dnaaf9, Hk2, Dctn1, Tmem181a, Cdnf,
Gls, Amotl1, Plin1, Dda1, Cd34, Krt36, Tap2, Plekhm2, Atp8a1, Heph, Calca, Dnah6, Wasf2, Arl2bp, Ppp2r1b, Calm3, Tmeff1, Col4a2, Gramd1a, Ca5b, Sod3, Ctbp2, Il17d, Jcad, Zfp664,
Borcs7, Syap1, Ltbp1, Prnp, Ccdc170, Txndc16, Kcnk3, Myl6, Cracr2b, Fkbp9, Dync1li2, Capns1, Hoxd8, Nid1, Atp1b3, Adra1d, Btbd1, Pcdh7, Plaat3, Wnt8b, Galnt18, Ppp3r1, Maged1, Gpx4, Ffar2,
Rgs7bp, Mid2, Bcl2l13, Slc22a14, Rab3d, Mapre1, Ret, Tecpr1, Polr2d, Plgrkt, Trpv1, Metrn, Htra3, Cacng7, Ctdspl, Tpm4, Spg21, Plin4, Maneal, Psat1, Arhgef6, Pear1, Tns1, Pelp1, Ehd2,
Selenon, Aldoa, Shank3, Zfp462, Reep1, Ptpra, Ankrd13a, Tmem120b, Mcur1, Pvalb, Ttf2, Adcy6, Slc61a1, Ptp4a3, Chml, Tdrp, Sncaip, Slc25a4, Cav2, Trabd2b, Irx2, Apcdd1, Ncstn, Nudt3, Prkce,
Tmem43, Sec61a2, Tshr, Dcbld2, Mycbp2, Ptpn14, Plod3, Hoxa6, Dctn5, Mgst3, Pmp22, Rragc, Arl8a, Hoxa7, Nap1l4, Ezh1, Pdrg1, Fam174a, Dok1, Slc22a3, Evc2, Dock1, Hmgn2, Pde7a, Utrn,
Dmpk, Pparg, Ppp1r14b, Scoc, Tcaf2, Btnl9, Crtac1, Gprin1, Kank3, Sparcl1, Sdk2, Abhd12, Paqr4, B3galnt1, Dcaf4, Phldb1, Pcdhgc3, Hspa12a, Mlkl, Msn, Dctn3, Maged2, Ace, Rhoq, Rasa2,
Zfp711, Capn2, Ttyh3, Hmgn3, Golm1, Nid2, Tln1, Slc2a8, Grk5, Fam78b, Pmfbp1, Rbl1, Tbc1d21, Crim1, Drosha, Apol6, Sh3glb1, Slc66a3, Map6, Eif2b3, Fam20b, Fgfrl1, Armcx5, Mapk3, Mcrip1,
Phactr2, Wdsub1, Sh3tc1, Map1b, Dgke, Lpl, Lrmda, Nosip, Septin2, Setd7, Otop1, Ephb6, Gabbr1, Parp3, Nedd4, Pdgfrb, Pofut2, Lama4, Dph6, Oxct1, Dctn4, Mapk12, Nrp1, B4gat1, Dlgap4,
Xrra1, Enoph1, Tmem123, Vdac2, Mrps6, Cdr2, Mapre2, Hoxb7, Usp35, Fbxw8, Slc39a6, Aplp2, Aifm2, Extl3, Strip2, Angptl1, Asb1, Dgat2, Rasa3, Entrep1, Fbxl5, Rap1gap2, Tspan15, Map1s, Fscn1,
Itgb1bp2, Tprg1l, Snx17, Mxra8, Ehbp1l1, Mff, Ina, Copg2, Tcf7l1, Hdac1, Aoc3, Slc8a1, Sh3glb2, Celf2, Cpd, Bcl2l10, Sdk1, Leprot, Itga7, Shisa6, Tead2, Zbtb14, Adamtsl4, Gatad1, Pdgfd,
Sort1, Slc24a3, Ankrd40, Syt12, Clic4, Hprt1, Tmem229b, Flot1, Osbpl5, Prcp, Adgre5, Anxa6, Rcn1, Sik2, Itga6, Ust, Spata6, Cavin2, Sestd1, Atp2b4, Plekhm1, Ebf2, Nln, Gdf5, Lims1,
Slc39a3, Exoc2, Kcnc2, Gnao1, Cd99l2, Prr32, Syde1, Stoml1, Slc25a36, Lrrk2, Topaz1, Pon2, S1pr4, Adgrf5, Slc4a7, Inpp4b, Prmt1, Hdac7, Gnaq, Cep104, Ctps2, Aqp7, Fam171a1, Rgs19, Slc18a1,
Slc9a1, Crlf2, Ndrg3, Chpf, Fstl1, Ssbp2, Tpd52l2, Tuba1a, Mc2r, Fgf13, Mettl24, Vldlr, Nipa1, Kif5b, Chst11, Klhl7, Tbc1d10b, Cyp4b1, Tsnax, Cavin3, Arhgap1, Nup188, Git2, Ypel5, Fer,
Cfl1, Trim29, Tril, Synrg, Blvra, Fundc2, Zbtb47, Tspan3, Sema5a, Rabac1, Insyn1, Tmem165, Sipa1, Ssbp4, Cnpy4, Rnf11, Rgl1, Stac, Rtca, Tekt1, Rnf145, Zdhhc1, Tspan5, S100a16, Nfe2l1,
Rps6ka3, Gnpda2, Bak1, Cdc42, Dse, Fgfr1, Phkg1, Il10rb, Arrdc1, Ap3s1, Stk39, Akt2, Tuba1b, Aida, Fam219a, Mcph1, Dlc1, Septin8, Fam204a, Plekhm3, Mcam, Tspan6, Katnal2, Gnptab, Adgrl4,
Plcg1, Sgsh, Nav1, Sh3bp4, Ehmt2, Rbms3, Pde2a, Man2a2, Kifap3, Shroom4, Fkbp7, Ggps1, Mprip, Sumo2, Phgdh, Sccpdh, Grb10, Acot9, Il2ra, Pygb, Slc39a10, Atp6v0e, Stx16, Sesn2, Lamc1,
Hesx1, Anapc5, Sipa1l1, Rab11fip5, Sack1a, Smpdl3a, Trappc6b, Gnpat, Mtmr6, Gmfb, Plxna1, Camk1, Gas2l2, Piezo1, Coro1c, Ppef2, Cenpt, Cep70, Dgki, Mtch1, Psap, Nod1, Tdrkh, Hip1, Ppp1r9b, Cerk,
Ccdc85b, Entpd2, Prxl2b, Mdfic, Cd36, Eif4e3, Ankef1, Atp9a, Fbxo27, Lmo4, Hoxc9, Sparc, Ggh, Zfp366, Srpx2, Elp3, Adcy5, Ipo13, Tcerg1, Crispld1, Adarb2, Snta1, Tpcn2, Ubap2, Raver2,
Bnip2, Fmnl1, Syp, Hoxc8, Dync1h1, Dmtn, Rgs7, Kcnh2, Rbms2, Qki, Ak1, Cast, Tln2, Rab15, Cdkn2c, Six1, Csde1, Fam241a, Upf3a, Gnas, Hk1, Akr1b1, Cdh23, Tanc1, Anxa5,
Matn2, Tmsb10, Itpr3, Hspg2, Dock11, Npdc1, Gng2, Arhgef1, Add1, Ddr2, Slc39a13, Cdkl2, Manbal, Ano6, Gpx7, Grina, Ints14, Glyatl3, Agpat1, Rmc1, Tsc2, Ttc7b, Tpm3, Mgll, Sspn,
Rala, Cdk16, Prrg3, Tbx15, Nin, Myo9a, Chchd6, Cdsn, Dnmt3l, Stam2, Ica1, Tmeff2, Itgb5, Cdk1, Mpdz, Prkar2b, Arhgef40, Atxn10, Grk6, Dnm2, Stx6, Dipk2b, Wipi1, Clasp2, Tspo,
Mapk7, Nrip1, Usp46, Coro2b, Rims4, Gmpr, Ramp2, Hdac9, Osgin2, Adam15, Fry, Card10, Rasgef1a, Pank3, Ltv1, Lrrc39, Nhsl2, Smtn, Kcnb1, Cercam, Ywhag, Slc35a4, Acap3, Npr3, Map4k4,
Lgals12, Anapc4, Lzic, Pcdh19, Zdhhc3, Dusp7, Sri, Ppp2r1a, Ehd4, Nbl1, Epb41l1, Calm1, Ppip5k1, Dab2ip, Glg1, Pkn1, Hoxd9, Cdk14, Tmbim1, Ilk, Dynll1, Btbd17, Crtap, Napepld, Usp13, Vegfd,
Cmya5, Abcd2, Prelp, Agps, Oaz2, Pck2, Arhgap17, Rtn2, Prmt2, Mdp1, Tmem179, Klhl5, Fitm2, App, Disp1, Nenf, Actl6b, Tax1bp3, Cers5, Fbxo28, Rhoj, S100b, Cib2, Mat2a, Fap,
Gpr27, Cacng5, Ccdc82, Ermp1, Rtl6, Fut8, Dock9, Maf1, Pabpc1l, Ostm1, Ptprm, Ap1s1, Arsj, Strn3, Rtn3, Tnip1, G6pc3, Map7d1, Lmo1, Psph, Unc45b, Fbln2, Sfrp2, Igsf8, Iqsec1,
Ttc13, Heg1, Gprc5b, Abcc5, Fli1, Ushbp1, Ablim1, Elmo2, Tbc1d19, Svbp, Snn, TP63, Tsc22d4, Plaat1, Cuedc2, Svep1, Ikbip, Pkd1, Prkd1, Kctd3, Mgat5, Atp8b2, Ldhb, Sgcd, Scn1b, Nptn,
Tcf7l2, Ybx3, Phlda3, Dusp3, Slc25a35, St6galnac2, Lipe, Paf1, Dip2a, Myo5a, Idh3a, Med9, Mfng, Npr1, Uaca, Nap1l1, Clip2, Ptgir, Lix1l, Chst14, Nf2, Ldaf1, Actr1a, Ankrd27, Arpc1b,
Klhl22, KIAA0408, Emc2, Pkm, Dnajc8, Ctbp1, Fzd4, Reep2, Nup93, Sult4a1, Fhl5, Ybx2, Gnai2, Cd151, Ddr1, Ptpn4, Ppp2r2a, Bicd2, Cnnm2, Col4a1, Lrrc36, Heatr5b, Dnm3, G6pdx, Plcb4,
Cdca7l, Tmcc3, Fzd3, Pea15a, Nt5c2, Fbh1, Angptl2, Pkmyt1, Rasgrp2, Acvrl1, Tbcd, Pmepa1, Map1lc3a, Tmem132a, Ppp2r5a, Cox4i2, Rras, Mlana, Prkx, Tspan11, Zfp423
